Organism: Homo sapiens
Source: CM4AI KOLF21J CRISPRi Gene Perturbation Atlas, Harmonizome

Up-regulated genes (231):
ABRAXAS2, ACOT1, ADAD2, ADGB, ANKRD62, AP2A1, ARHGAP19, ARHGDIB, ASB18, ATP6V1B1, BCL9L, BICRA, BTG4, BTNL3, C1orf146, C1orf232, C20orf204, C3orf70, CAGE1, CALHM3, CAMK2A, CAPN13, CCDC171, CCL27, CD22,
CDKN2A, CELA1, CER1, CFAP184, CHRNA2, CHRNB2, CIB3, CIB4, CIMIP6, CLCA2, CLDN16, CLNK, CNTN5, CPSF4L, CSF1R, CYSLTR1, DEFB134, DLX4, DNAJC5B, DNPEP, DOK2, DSP, DSPP, DYTN, EDN3,
ENTPD4, ETDA, EYA1, FABP1, FKBP1C, FMOD, FOLR1, FOLR3, FOSB, GAL3ST2, GATA5, GJA9, GJB2, GMEB2, GNB1L, GOLGA8R, GPR37L1, GRAPL, GRIK5, GSTM5, GTF2H2, GTF3A, H1-6, H3C3, HBG2,
HHEX, HNF1A, HPR, HSP90AA1, HSPD1, IDI2, IFITM5, IL36G, IL5, ING3, IQCF2, IRX5, KCNE4, KCNJ16, KCNJ9, KCNK4, KCNV1, KDR, KHDC3L, KIAA1210, KIAA2012, KLHL41, LIN28A, LMOD2, LOC124906010,
LOC124906892, LRRC24, LRRC46, LRRC52, LRRC56, LTA, LTAP1, LTB4R2, LTK, MCCD1, MCEMP1, MED18, MFAP5, MICU1, MIOX, MKRN1, MLKL, MMP10, MMP13, MRPS33, MT1A, MYO1A, MYO5A, NAPSA, NDST4,
NFE2L3, NHERF4, NHLRC4, NIBAN1, NNMT, NOTUM, NPIPA3, NR1H4, NRAP, NRBP1, NSMCE2, NUPR1, ONECUT3, OPN4, OR14A2, OR7D2, ORAI1, OTX2, P2RY2, P3H2, PBX4, PCDHA13, PCDHGA12, PF4V1, PGM5,
PHYHIPL, PLIN1, PLPP1, PNMA8C, PNPLA1, POLM, POTEJ, PPARA, PPFIA4, PTER, RGS21, RPL24, RRM1, RTKN2, S100A14, S100A5, SAMD7, SBK3, SELPLG, SERPINA11, SERPINB11, SF3B1, SH2D6, SHC4, SIAH3,
SKOR2, SLC17A6, SLC22A7, SLC22A9, SLC2A2, SLC30A4, SLC36A2, SLC36A3, SLC39A12, SLC6A17, SLFN12L, SMIM28, SMIM43, SOST, SP8, SPMAP1, SPMAP2L, ST18, ST6GALNAC2, SUPT20HL1, SYNE3, SYNGR4, TACR2, TAT, TBC1D3I,
TCIM, TCP1, TEX11, TEX55, TIMD4, TLR1, TLR10, TMEM119, TMEM215, TNR, TRIM54, TSKS, TSPAN32, TSPO2, TSTD1, TTC24, UBE2D3, UFC1, ULBP2, UQCC4, UVSSA, VKORC1L1, XCL1, ZC3H4, ZNF461,
ZNF467, ZNF527, ZNF541, ZNF592, ZNF804B, ZNF99

Silenced gene: PRUNE1
